HUWE1
Homo sapiens, Harmonizome dataset LINCS L1000 CMAP CRISPR Knockout Consensus Signatures

HECT, UBA and WWE domain containing 1, E3 ubiquitin protein ligase. This gene encodes a protein containing a C-terminal HECT (E6AP type E3 ubiquitin protein ligase) domain that functions as an E3 ubiquitin ligase. The encoded protein is required for the ubiquitination and subsequent degradation of the anti-apoptotic protein Mcl1 (myeloid cell leukemia sequence 1 (BCL2-related)). This protein also ubiquitinates the p53 tumor suppressor, core histones, and DNA polymerase beta. Mutations in this gene are associated with Turner type X-linked syndromic mental retardation. [provided by RefSeq, Aug 2013] (NCBI Entrez Gene Database, 10075)

Link: https://ncbi.nlm.nih.gov/gene/10075
Set type: gene perturbation
Association: gene-gene associations by differential expression of gene A following perturbation of gene B
Measurement: gene expression by L1000 assay

Increased expression (249):
SSBP2, FBXO11, WDR7, MT1X, STAT3, LCP1, MT1E, MT1HL1, MT1G, MT1H, HAL, NXN, ETNK1, DNAJA3, DSP, CRABP2, DUSP2, GRB7, KRT14, HS2ST1, CCL18, SCRG1, PLSCR3, MT2A, SLIT2,
KRT15, GPX7, KRT17, KLK5, CYP1B1, SPRY1, ADO, WT1, CARMIL1, BHLHE40, TIMP1, LGSN, CDC20, MSLN, ITGBL1, COL5A2, GNAS, NXT2, CRP, MT1F, SOCS5, CASP2, PRSS21, TM4SF4, ALDH1A3,
MAGEA3, SLC1A1, TEX10, NPRL2, CDKN2A, TRPS1, MMP19, PTGS2, CPT1A, ZCCHC2, COL11A1, WASF1, PCK1, GNG5, MPHOSPH6, PPP1CA, FUT1, STXBP2, ANKRD27, RGS13, LPIN2, TYMS, COL5A1, COL3A1, GOLPH3,
ACSL4, KRT23, TMEM177, VAPA, PHTF2, OXTR, IL17RB, FTH1, TSPAN4, HOXB2, RFC5, PDP1, MICAL2, MRPL49, CHST7, B4GALT5, COL2A1, JADE3, BCAT1, C21orf91, TUSC3, KRT16, PAPSS2, SFTPC, SEPHS2,
SLC75A1, HTRA2, FUCA1, GLOD4, ISYNA1, PTK7, MMP11, P3H1, WDTC1, PPM1A, CDYL, AGO3, JPT1, CSRP3, AICDA, IGFBP2, PLAT, RETREG3, FOXD1, TMA16, COMP, AGRN, PPM1B, SLAMF1, MLF2,
MMP16, INHBE, FBXO34, C4BPA, MLF1, KLF10, MAGEA1, PSMD8, TRAPPC4, NAT1, LAPTM4B, RAMP1, CPM, ASPN, TMEM100, PPL, POLE2, MARK4, FBXL2, E2F2, FCHO1, MFAP3L, BTG3, GARS1, RAF1,
TUBG1, PNMA8A, ADAMTS3, ZFHX4, GULP1, ZNRD2, NPM3, KDELR3, E2F3, KIAA0040, NSMF, MNAT1, TMEM147, TMSB15A, SIKE1, SYT17, P3H4, WIF1, HNRNPL, TBCCD1, CIAO3, TNFAIP1, XIC, FKBP11, FOXG1,
CYP27B1, ZNF329, UGT2B4, HOXC10, TNFRSF1A, SCEL, PRDX1, SERPINH1, MAGEB2, GBA1LP, CTH, FGB, USP25, MYH10, CHN1, TSEN34, IGLL1, TFAP2C, CYBRD1, IMPA2, LIMS1, SIRT3, HS3ST2, ZNF304, PRKD2,
SLBP, TTC33, WASL, CD320, GPR88, LYVE1, SRGN, STRN3, ISLR, SMC1A, PDGFA, TRIM32, GAS1, RPRD1A, C9, LRRC15, BICC1, NMU, ZNF217, RELA, ERF, CYTL1, ZNF141, SPON1, BPIFA1,
IRX5, INHBA, ABI2, SDC3, STK3, CREBBP, UBE3C, POLR2L, VEGFD, DNAJC12, CDC45, DCN, NAV3, EXT1, CSNK2B, SEPTIN11, SF3B2, ZNF468, AKR1C4, SRR, GUCY1B1, AHNAK2, CEP76, TOM1L1

Decreased expression (249):
PAN2, MAP7, ACKR3, HSPB8, TGFBI, LXN, MMP12, SERPINA1, TFF1, CSGALNACT1, STC1, FGL2, RBM34, RNF128, SCD5, IKZF1, LTF, ACTC1, RNASE6, RHOBTB3, MAP3K5, OLFM4, FYB1, RNASET2, NEBL,
PEG3, FABP7, PTGER4, MARCKS, SLC7A5, FCGBP, GLIPR1, PTK2, FGF13, ACTA1, PLA2G2A, NRN1, HSPB1, CHGB, CDH1, ANK2, TTN, GZMA, RGS5, RHOB, BEX1, GBP1, TCN1, ADAM28, PLOD2,
IKBKE, SNCA, TADA2A, CAPN3, ATP8A1, AUTS2, ADM, PHACTR2, ALDH2, GNG11, ST3GAL5, IDO1, FOSB, COXFA4L2, ITGB7, SPRY2, DUSP1, CST1, CD3D, ABLIM1, LGR5, PLN, DIAPH2, DUOX2, ADD3,
SCD, CSTA, CD8A, GZMB, STAT1, REG1A, TPD52L1, DACH1, PCDH9, PDZK1IP1, CXCL9, MYL6B, WASHC4, GATM, PRUNE2, GPX2, CEMIP, CXCL11, F3, TPPP3, FHL1, THBD, PKIA, UCP2, L1CAM,
TNFSF10, PHLDA1, PSMB9, NMB, MNDA, HLA-DQA1, HERC6, NRCAM, ZNF721, HLA-DMB, GALNT3, KDM5D, HNRNPH3, IFIT1, RUBCNL, SPINK4, DHRS2, CDH3, NFASC, RIN2, NELL1, IFI16, PPFIBP2, ZNF91, CA9,
SLC5A6, OPHN1, H2AZ2, NAV2, SLC38A1, CYBB, TFPI2, ALDH3A1, DKFZP586I1420, IFI44L, CHD7, BMP4, RUFY3, ATP8B1, MX1, NTRK2, FAM107A, PSAP, TNC, SNX7, SPATS2L, IFI27, GNA14, KANK1, BCL11B,
SNHG14, GUCY2C, S100A10, CORO1C, LYST, KRT20, FABP6, ABCG2, HSPA6, NHERF1, MGP, AIF1, CYBA, TARP, MMP3, NAGK, FIS1, CCR2, GRK5, ZBTB20, CTSS, TNFSF13, NDRG1, PLAAT4, MCM2,
AOAH, WARS1, RAB32, DES, PLCB4, BHLHE41, FN1, CDK18, PDIA3, LGALS2, IGFBP5, TNNC2, CES3, CSRP2, LY6D, MFSD1, CEACAM6, IVNS1ABP, ESRP1, CCR5, TRAF3IP2, ANAPC13, PAIP2B, P3H2, BMP7,
VPS13C, ERAP2, PADI2, RNF167, CLEC7A, ID1, SERINC1, TBC1D9, TMBIM4, SLN, RNASE3, SDCBP, ADCY1, COTL1, FCN1, NR4A1, GSTM2, MS4A6A, SIDT1, MARCHF1, JAK2, PPP2CB, CDV3, ALOX5AP, GOLGA8H,
GPX3, PARM1, HSPG2, PFKP, TNNC1, FILIP1L, COL9A2, ZBTB18, MICAL1, NCAM1, CASQ2, SYNE2, CX3CR1, KRCC1, LIN28A, PCP4, SLC7A7, CTSH, IRF8, KCNQ1, CXCL10, COL1A2, BEX4, SELL
